# Supplemental, PMC6277210 (Tablesupplemental)

Organism: Homo sapiens
Source: Enrichr library Table Mining of CRISPR Studies
Set type: hits from tables of published CRISPR screens

Genes (72):
AGPAT2, AGTRAP, ALG3, ARL6IP5, AUP1, BACE1, BACE2, BCAP31, BSCL2, CALU, CERS2, CLN8, CLSTN1, CNPY3, COLGALT1, CYP1B1, DDOST, ELOVL1, EPHX1, ERP29, EXT2, FKBP9, G6PC3, GPAA1, HMOX1,
HSD3B7, IFNGR1, KDELR1, LMF1, LPCAT2, LPCAT3, LRPAP1, MGST3, ORMDL2, OS9, P4HB, PDIA3, PDIA5, PIGS, PIGT, PLOD1, PLOD3, POR, PPIB, PSEN2, PSENEN, PTGS1, RETSAT, RPN2, RTN2,
RTN3, SCD, SEL1L, SELENOM, SGPL1, SHISA5, SIL1, SOAT1, SPCS3, SPTLC2, SSR4, SUMF1, SUMF2, TAPBP, TAPBPL, TECR, TMED4, TMED9, UNC93B1, VKORC1, WFS1, YIF1A

Study: PMC6277210
